# CRCGN015_MCF10A_48H:A12

Organism: Homo sapiens
Source: Harmonizome dataset Carcinogenome Chemical Perturbation Carcinogenicity Signatures
Set type: small molecule perturbation
Association: gene-small molecule perturbation associations by differential expression of gene following small molecule perturbation
Measurement: gene expression by L1000 assay

(e)-3h-indol-3-ylidenemethanol 11.32 um perturbation at 48 h in MCF10A (Carcinogenome)

Increased expression (24):
- MAST2 (microtubule associated serine/threonine kinase 2)
- MEF2C (myocyte enhancer factor 2C)
- SLC37A4 (solute carrier family 37 member 4)
- NUP133 (nucleoporin 133)
- DRAP1 (DR1 associated protein 1)
- MAP2K5 (mitogen-activated protein kinase kinase 5)
- ABCF1 (ATP binding cassette subfamily F member 1)
- ANKRD2 (ankyrin repeat domain 2)
- RECQL4 (RecQ like helicase 4)
- LPAR2 (lysophosphatidic acid receptor 2)
- FHL5 (four and a half LIM domains 5)
- TRIM24 (tripartite motif containing 24)
- SLC39A14 (solute carrier family 39 member 14)
- MLYCD (malonyl-CoA decarboxylase)
- FXYD1 (FXYD domain containing ion transport regulator 1)
- FABP3 (fatty acid binding protein 3)
- UNC13D (unc-13 homolog D)
- E2F8 (E2F transcription factor 8)
- DHX16 (DEAH-box helicase 16)
- SEMA6C (semaphorin 6C)
- SLC2A5 (solute carrier family 2 member 5)
- WDR62 (WD repeat domain 62)
- ITM2A (integral membrane protein 2A)
- SPINK4 (serine peptidase inhibitor Kazal type 4)

Decreased expression (16):
DCK, PSMD10, HERPUD1, HEATR1, TACSTD2, PAPSS1, MAPK13, FN1, VWA1, ANXA3, GLOD4, TM9SF3, LTF, PDLIM1, FRS2, QTRT2
